Gene set: CPC006 A549 6H-BRD-K12184916-0.63
Species: Homo sapiens
Database: Enrichr library LINCS L1000 Chem Pert
Set type: genes differentially expressed after treatment with a drug or compound
Resource: https://clue.io/

Up-regulated or higher (71):
ABCC6, AK2, ALG12, ANK1, ANK2, ANP32A-IT1, APEH, APOC4, ASGR2, ATP2B3, B9D2, BABAM2, BBS10, BIN3, BIRC2, BMP3, BRCA2, CA4, CACNG5, CAPN10, CAV2, CAV3, CBLL1, CCKBR, CCR9,
CD33, CDK10, CHRNG, CLEC4A, COA1, DIAPH1, ECEL1, EHD2, EPM2A, ERBB3, FAM182B, FERMT2, GET3, GFAP, GTF2H3, H3C3, HDAC6, HEMK1, HESX1, HLA-DRA, ITGB3, JPT2, KAT2B, KRT10, MFSD1,
MVB12B, NOS3, NR2F6, NRF1, NRSN2, NRTN, PAIP1, PCM1, PNLIPRP2, PRKAR1A, RASGRP2, SORBS3, ST3GAL6, STAT1, TAOK1, TLCD3A, TMEM230, TRIM13, TRPM3, UBR5, ULBP1

Down-regulated or lower (64):
ZNF10, RAI14, PSMC6, ELOVL6, CDHR1, CADM1, SMC4, TMCO1, FAT1, TFPI, KRT31, RETREG2, BLMH, DNPH1, HEBP1, ADRB1, IGHM, BSPRY, ASB8, JMJD7, CCND3, DTX3, AQP1, ATP2A3, ANK1,
BRD3OS, DNAH17, KEAP1, GNPDA1, UFM1, IGLV2-23, KDELR2, DKC1, ALDOB, NRIP2, XPNPEP2, LMF2, XBP1, EED, CD82, HNRNPL, CDK7, DNAJC4, DNASE1L1, NR2E3, NRIP3, ANAPC5, DPP6, DHRS2, HSPH1,
PHGDH, BICD2, TSPAN4, CALU, SESN1, KRT8P12, ATXN1, HADHA, CFLAR, FAM110D, GAS7, DNAH3, GYG2, MELK
